Organism: Homo sapiens
Source: BioGRID ORCS
Library: CRISPRn phosphatase domain library (Vakoc, 2022) (CRISPRn, knockout, Cas9)
Format: Pool, negative selection
Genes scored: 217
Analysis: Log2 Fold Change (L2FC)
Hit criterion: Score.1 (Log2FC) < -1.25
Study: Polyanskaya SA (2022), PMID 35021089

Hits (16):
- TIMM50 (translocase of inner mitochondrial membrane 50): Log2FC -8.61
- SSU72 (SSU72 homolog, RNA polymerase II CTD phosphatase): Log2FC -6.81
- SACM1L (SAC1 like phosphatidylinositide phosphatase): Log2FC -6.26
- PPP4C (protein phosphatase 4 catalytic subunit): Log2FC -5.68
- PTPMT1 (protein tyrosine phosphatase mitochondrial 1): Log2FC -4.81
- PPP2CA (protein phosphatase 2 catalytic subunit alpha): Log2FC -4.62
- PNKP (polynucleotide kinase 3'-phosphatase): Log2FC -3.87
- RNGTT (RNA guanylyltransferase and 5'-phosphatase): Log2FC -3.72
- PTPN11 (protein tyrosine phosphatase non-receptor type 11): Log2FC -3.67
- CTDP1 (CTD phosphatase 1): Log2FC -3.45
- SSH2 (slingshot protein phosphatase 2): Log2FC -3.28
- PPP1CB (protein phosphatase 1 catalytic subunit beta): Log2FC -3.23
- PTPN23 (protein tyrosine phosphatase non-receptor type 23): Log2FC -2.38
- FBP2 (fructose-bisphosphatase 2): Log2FC -1.46
- PMM2 (phosphomannomutase 2): Log2FC -1.39
- PPP6C (protein phosphatase 6 catalytic subunit): Log2FC -1.31

Screen: Cell-essential genes in NCI-H1048
Cells: NCI-H1048 (small cell lung cancer)
Setup: Timecourse, 10 Doublings
Phenotype: cell proliferation
